# CPC019 HT29 6H-BRD-K84106030-10.0

Organism: Homo sapiens
Source: Enrichr library LINCS L1000 Chem Pert
Set type: genes differentially expressed after treatment with a drug or compound
Resource: https://clue.io/

Up-regulated or higher (24):
- NAXD (NAD(P)HX dehydratase)
- EPOR (erythropoietin receptor)
- ASRGL1 (asparaginase and isoaspartyl peptidase 1)
- DSG2 (desmoglein 2)
- BATF (basic leucine zipper ATF-like transcription factor)
- SLC27A3 (solute carrier family 27 member 3)
- BTF3P11 (basic transcription factor 3 pseudogene 11)
- AMZ2 (archaelysin family metallopeptidase 2)
- C2CD5 (C2 calcium dependent domain containing 5)
- DNAH9 (dynein axonemal heavy chain 9)
- DBP (D-box binding PAR bZIP transcription factor)
- MAIP1 (matrix AAA peptidase interacting protein 1)
- SLC25A13 (solute carrier family 25 member 13)
- ADH5 (alcohol dehydrogenase 5 (class III), chi polypeptide)
- EP400 (E1A binding protein p400)
- EPN2 (epsin 2)
- CYP2W1 (cytochrome P450 family 2 subfamily W member 1)
- CLPX (caseinolytic mitochondrial matrix peptidase chaperone subunit X)
- ARRB2 (arrestin beta 2)
- NOTCH1 (notch receptor 1)
- MNAT1 (MNAT1 component of CDK activating kinase)
- CCDC144A (coiled-coil domain containing 144A)
- ELAVL1 (ELAV like RNA binding protein 1)
- CCL25 (C-C motif chemokine ligand 25)

Down-regulated or lower (15):
- CCNC (cyclin C)
- CHML (CHM like Rab escort protein)
- DTNA (dystrobrevin alpha)
- EFCAB11 (EF-hand calcium binding domain 11)
- EPAS1 (endothelial PAS domain protein 1)
- G6PC2 (glucose-6-phosphatase catalytic subunit 2)
- HAVCR1 (hepatitis A virus cellular receptor 1)
- HNF4A (hepatocyte nuclear factor 4 alpha)
- HSPG2 (heparan sulfate proteoglycan 2)
- ID4 (inhibitor of DNA binding 4)
- ITM2B (integral membrane protein 2B)
- KIF18B (kinesin family member 18B)
- LHCGR (luteinizing hormone/choriogonadotropin receptor)
- NPAS1 (neuronal PAS domain protein 1)
- NUDT7 (nudix hydrolase 7)
